BRD-K78196882
Homo sapiens, Harmonizome dataset LINCS L1000 CMAP Chemical Perturbation Consensus Signatures

Set type: small molecule perturbation
Association: gene-small molecule associations by differential expression of gene following small molecule perturbation
Measurement: gene expression by L1000 assay

Increased expression (266):
PPFIA4, PLPP3, RUNX2, CADM4, APOE, SCARB2, TBC1D22B, SCNN1G, LCP2, PSG9, CNR1, EMC1, LY9, AICDA, TRIM3, AKT2, TCP10L3, TNFSF15, ERN1, RHOH, SPRY4, APOC1, GALNT8, GGT1, ZNF702P,
DGKE, TPST2, MAN1C1, TMEM120B, ZNF549, CHST7, GALNT7, KLHL4, PCDHB1, CETP, MYCT1, LRRC37A4P, ZKSCAN8, OLFML2A, MTMR12, CERT1, TRMT1, GZMM, TFAP2B, GGTLC1, MAGEA4, CD5L, GASK1B, LCK, LINC00939,
ARSJ, MYL9, HCN4, SIGIRR, KCNJ14, ACAP1, TAS2R9, PRL, TNR, ACOX2, PDE1C, PCDHGC3, ABTB2, ZNF614, CRYAA, EIF2D, POU2F3, RPL23AP7, CACNA2D1, CYP19A1, UCP1, MYL4, TEX15, RENBP, CYP2A6,
CR2, ZNF669, CPED1, HCRTR1, CNN3, COL19A1, CD2BP2, CRYGA, ADAMTS7, KCNAB3, SEC14L4, SCIN, PIGR, OTOR, KCTD12, TNFSF18, PRKG1, AVPR1A, LAG3, PAM, ADGRF5, ZNF345, PPP2R5B, EPCIP, TBX4,
CD3E, SLC9A7, CA5A, GATAD2A, NIP7, GPATCH2L, CYP11B1, GLRA1, DMPK, DIS3, TLN1, ATF6B, RYR3, MYBPH, CXCR4, ALOX5AP, TP53AIP1, PLAC1, CER1, ARHGEF28, FERMT2, SLC13A2, BAALC, MINAR1, IL17B,
PDPR, ICAM4, CCL25, POU1F1, GYPC, CDKL1, GPR31, KCTD20, ACSS3, BCO1, ITGB1BP2, ACADVL, SDHA, CAV2, MSTN, CEACAM21, FLI1, CSF2, ARSD, UBE2G1, CD3D, BCAT1, XPNPEP3, GJB4, RABIF,
MEP1B, TCN2, DNASE2, PCSK2, NCOA2, COL4A1, ZNF665, MAPK10, PDK1, ATG10, FGF1, PPP1R14D, SSBP3, FOXH1, ZNF74, GNA14, ETV3, NAV2, SCN4A, GOSR2, CD7, OXTR, EMILIN1, CD247, RIC3,
MRM3, IL17RA, EPB41, RNASE3, HSPB6, PCDHGA1, KLRB1, WNT1, TRPM8, OSM, GPR50, FLNC, TSHR, KCNIP1, AMPD3, SCARF1, RBM8A, NINL, RNASE2, CMA1, CDKL3, ATF7, TBX5, BPNT1, ALX3,
TRPC5, GAST, TSPAN2, PIK3R2, PBXIP1, NONO, FAM193B, RBMY2FP, NFASC, CD28, B3GALT1, KCNJ5, ZBTB38, NFKB2, OR10C1, DNAH2, USP27X, FOXD1, TMLHE, CCND2, GDNF, STEAP4, PHKA1, SPINK2, DNASE1L3,
RNASET2, IMPG2, LONP1, HOXA7, TBCE, ACKR5, MUSK, VLDLR, TACR1, GYPA, MAFK, ACKR2, ARMCX2, PTPN7, GFAP, VIM, DNAJB5, MAP7D3, DRD3, LAPTM5, HIPK3, FOXE1, SDC3, SNHG3, MICALL2,
GNAT3, KLHDC8A, MCHR1, CHI3L1, CA5BP1, PRKAB1, MDM4, MTHFD2L, ART1, SGSM3, SLC47A1, SULF1, CBLN1, JPH2, KEL, ZP2

Decreased expression (252):
MAD2L1BP, XPNPEP1, CHMP6, ATP6V0B, LSM6, PANK2, TIMM17B, R3HDM2, CADM1, DNAJB12, KIF5C, DSG2, COL14A1, OLFML2B, ADIRF, PDS5B, KYAT3, CIRBP, SIDT2, LSM5, CBFA2T2, NUP93, PIP4K2C, MMD, MON2,
TMEM164, SLC31A2, HOXC4, GNAI2, WIF1, GLB1, OMD, AVPI1, RBM23, DCLRE1C, UBE2V1, ANPEP, C14orf93, UBE4B, LPGAT1, KCNK1, CES1, JADE3, SSH3, IKBKG, MAFB, CDS2, GYG2, EIF4E2, AOPEP,
CCT6A, LUC7L2, KCTD9, ADPGK, COMP, LRRC15, NPY5R, CILP, WBP1L, NPAT, ADGRG2, SFMBT1, VPS54, NAAA, RASAL1, CASP4, LRCH4, MIR124-1HG, C2orf72, SEC11A, NADK, ZFAND1, ACVR1B, GDAP1L1, MTIF2,
THBS4, ARPC2, TRAFD1, NDST2, NOL4, DPT, MTFR1, GTF2E1, ASCC1, PEX2, C1QTNF3, DDX50, TGFB3, PIGB, RPSA, TMEM127, PRELP, EED, EAPP, FAM111A, PHF20L1, TRMO, GORASP1, JMJD7, TMEM62,
DYNC1LI1, RAB11FIP1, CCT6B, GAREM1, MYO19, BCL2L2, SOBP, SERINC5, NOS1AP, FKBP1B, GREB1, DCTN1, USP4, OASL, KPLCE, TMUB2, ACR, NPY1R, CFAP69, COL10A1, NKTR, CEP63, PABPC3, LILRB2, POLQ,
MMP13, PHKG2, ENTPD3, TPD52L2, EXOSC8, AACS, SFRP4, TUT1, GPR137B, TRIM27, SETDB1, CNOT7, MTMR4, DAPK1, PDZK1, PITRM1, TOMM34, DDB2, FKBP6, REEP4, SHCBP1L, CHAF1B, RUNDC3A, SLC16A5, F11R,
CCP110, NDUFB2-AS1, ZNF638, STRADA, COL11A1, CFH, CDKN1A, NSG1, RMI1, CDC123, ASH2L, TLE4, ADCY1, AGO4, PSMA4, AMPH, FBLN1, LILRA3, PEAK1, IL1R1, NCAPD3, IFT25, TRANK1, SLC35E3, BAHD1,
SGPL1, CCDC92, SLCO3A1, ALG5, NUDT18, CA6, DAAM2, MYD88, PTS, CTRL, NUDT4, CORT, HR, RLN1, ITGBL1, TSPAN8, SRBD1, HAL, PRKACB, RYR2, ARMCX5, PRKCB, PIGN, LINC00667, BICD2,
NGRN, SHOC2, HOOK1, EIF4EBP2, MAB21L4, ZBTB14, PIK3CB, ACVR2A, PHTF2, BEST1, FGF13, B4GALNT1, COASY, CHRNA2, IDE, USP8, EPM2A, BARD1, RBMX2, SLC66A2, PQBP1, ECHS1, STEEP1, NDUFB8, EBAG9,
EGFL6, CENPN, SCN5A, DDRGK1, NLRX1, RPL15, ZNF106, RNF111, WWP1, COMMD4, RAB15, CMAS, PRCP, MLANA, CACNA2D3, ST14, ZNF804A, ATP6V1B2, CSE1L, DUT, PGAM1, MEOX1, BCAP31, SKI, EEF1A1,
HOXC6, CEP170B
